Organism: Mus musculus
Source: Enrichr library RNAseq Automatic GEO Signatures Mouse
Set type: genes differentially expressed between conditions of a GEO RNA-seq study

Up-regulated or higher (250):
Sec61b, Lsm7, Prdx2, Rps21, Hmgn2, Atp5pf, Psmg4, Rpl18, Pfn1, Lsm5, Manf, Rpl11, Yif1a, Tmsb4x, Dynll1, Nsa2, Rps23, Rpl7a, Nedd8, Calm1, Cox5b, Cox4i1, Rpl18a, Psme2, Rpl26,
Rps6, Rps11, Rpl8, Psma6, Rps15a, Fkbp3, Hspe1, Rpl37rt, Tspo, Rpl35a, Rps28, Fth1, Rps7, Psma2, Eif3k, Fxyd5, Gimap9, Jtb, Cox7c, Psma7, Rps19, Zfp593, Rpl13, Magoh, Rpl15,
Eci1, Rps26, Rps17, Rbm8a, Uqcrh, Arhgdib, Srgn, D8Ertd738e, Nudc, Rpl22, Ndufb10, Serf2, S100a10, H3f3a, Tmem50a, Rpl22l1, Rps3a1, Uqcrfs1, H2az2, H2-D1, Snrpb, Atp5mc3, Rps25, Wdr83os, mt-Atp6,
Nme2, Pin4, Sar1b, Rpl36, Psmb1, Sdf4, Rps5, Polr2c, Elob, Rpl32, Bax, Limd2, Ndufb11, Atp5f1d, Psma3, Rps2, Cox6b1, Uba52, Tnfrsf4, Cd52, Rpl36al, Eif1, Ssr4, Arpc5l, Snu13,
Ubb, H2-K1, Pglyrp1, Srp9, Atp5pb, Ap2s1, Eif3g, Phf5a, Rps18, Cox7b, Gabarap, Cox7a2, Lamtor1, Txn1, Rps9, Sat1, Rpl7, Polr2g, Aprt, Actg1, Sh3bgrl3, S100a13, Rpl34, Txn2, Eif5a,
Hmgb1, Rplp1, Gabarapl2, Churc1, Rpl10a, Myl6, Mrpl52, Atp5f1b, B2m, Pycard, Ccdc124, S100a4, Rpl10, Rps27, Rpl9, Rplp2, Rpl3, Ndufb5, Nkg7, S100a11, Ltb, Sumo2, Pdcd6, Atox1, Ubl5,
Atp5mc2, Csnk2b, Gmfg, Phpt1, Atp5f1c, Pgls, Atp5mk, Rpl30, Rpl38, Coa3, Selenok, Rps3, Sh2d1a, Clic1, Sub1, Rps24, Emc6, Ndufb8, Ddt, Cope, Chchd10, Rpl19, Gm10275, Gm20458, Tomm6,
Calm2, Rps10, Selenoh, Tbcb, Ndufc2, Rps29, Cox8a, Ppp1ca, Dynlrb1, Dnajc15, Rpl41, Nt5c, Actb, Rpl4, Coro1a, H2az1, Smdt1, Tomm22, Rps4x, Arpc3, Mrps14, Tmsb10, Tpt1, Arf5, Atp5pd,
Rpl6, Lat, Tmem147, Clta, Btf3, Mrpl24, Med30, S100a6, Rps20, Eef1a1, Rpsa, Atp5mg, Rplp0, Rpl24, Mettl23, Eef1b2, Uqcc3, 2210016L21Rik, Ppdpf, Pomp, Cox14, Thy1, Abracl, Myl12a, Cfl1,
Rps14, Supt4a, Selenof, Mdh1, Emc10, Rpl37a, Arpc5, Rps27a, Eif3f, Rpl39, Rps12, Micos10, Ndufb3, Cycs, Ndufv3, Gpx4, BC029722, Spcs1, Gapdh, Mrps21, Tma7, Cox5a, Fkbp1a, Cd3d, Rpl23

Down-regulated or lower (250):
Prpf8 Pik3cd Trav4d-3 Copa Gprin3 Trav12d-1 Setx Trbv13-3 Akna Trav13-2 Ddb1 Iqgap1 Trav11 Trbv17 Trav6-1 Trbv19 Trav2 Flii Szt2 Usp9x Nbeal2 Stat3 Trav13d-1 Extl3 Tbc1d1
Trbv5 Trac Trav6d-7 Trbv13-2 Tbk1 Esyt1 Pde4dip Trav15-1-dv6-1 Ibtk Nol6 Trav7d-5 Trav12-3 Cep250 Cant1 Trav4-3 Vps8 Mcm3ap Emc1 Lrrc8a Copb2 Plcb3 Ap3d1 Ubr4 Msn Trav14d-2
Trav7d-3 Hipk3 Cad Trav9d-1 Hspa4 Sema4d Trbv30 Trav6n-7 Cltc Gpr37 Fbxo42 Incenp Vps39 Rfwd3 Trav9n-3 Mtmr4 Trav10 Spn Trbv23 Trav13-1 Crocc Trav16d-dv11 Trav7d-4 Trav3d-3 Trav6d-6
Trav21-dv12 Eif3a Trav6-6 Trav14d-3-dv8 Mical1 Trav13-3 Trav12n-2 Adar Adam19 Trav5d-4 Trav12-1 Trav12n-1 Trav14d-1 Trav4n-4 Myh9 Trav9-1 Khnyn Nup205 Trav9d-3 Tpt1-ps3 Pdzk1 Trav7d-6 Usp4 Lcp1 Trav6-7-dv9
Trav14n-1 Trav6-2 Trav17 Tasor Trav6-3 Trav14-1 Plec Phrf1 Helz2 Sptb Trav9-4 Eftud2 Trbv16 Lrba Il12rb2 Trbv12-1 Trbv1 Hyou1 Trav9-2 Ipo7 Nod1 Trav13n-3 Trav13n-2 Trav14-3 Nin
Cpsf1 Numa1 Trav3-3 Trav12-2 Kif13b Ltn1 Thrap3 Sec16a Fkbp15 Xpo5 Stag2 Sec31a Trav5n-4 Trav8d-2 Trav13d-4 Ube3b Sptan1 Kpnb1 Trav6n-5 Trav10n Trp53bp1 Trbc1 Trav5-1 Cnot12 Trav13n-1
Trav5-4 Trbv14 Trav7-3 Pik3c3 Ripor2 Znfx1 Myo1c Trav9n-4 Gm29216 Dync1h1 Itgb3 Trav4d-4 Tulp2 Ppp1r15b Mybbp1a Rbm15 Cdh10 Clip2 Urb2 Ccar2 Wdr81 Gvin1 Edc4 Trav3n-3 Trbv4
Trav11n Zfp109 Zfp1009 Shprh Trav7-6 Trbv2 Atp2a3 Arhgap30 Trav8-1 Zscan29 Madd Trav8n-2 Hdlbp Stat5b Vwa8 Foxn2 Trav6d-5 Trbv29 Xdh Atf7ip Eif4g1 Stk10 Trav16n Sf3b3 Trav15d-1-dv6d-1
Kif21b Rbl2 Ccdc88b Abr Trav14n-2 Uba1 Trbv31 Trav8d-1 Psd4 Flna Specc1l Lrpprc Trbv20 Ints13 Trbv12-3 Trav14-2 Trav13-4-dv7 Trav13-5 Trav7n-5 Trav13d-2 Gcn1 Trbv3 Epg5 Trav4n-3 Fbxo38
9930111J21Rik1 Trav12d-2 Gtf3c1 Trbv12-2 Trav7-4 Trav7d-2 Rnf213 Trav16 Trav7n-6 Myo18a Rnf40 Golga3 Fasn Parp14 Trav1 Nup210 Skic2 Trav14n-3 Acly Mapk7 Trav7n-4 Trav6-5 Trav4-4-dv10 Trbv24 Trbv26

Set: Mapping Diverse Virus-Specific Repertoire GSE158896 1
Study: GSE158896
